Set: amoxicillin-2620
Species: Homo sapiens
Database: Harmonizome dataset CMAP Signatures of Differentially Expressed Genes for Small Molecules
Set type: small molecule perturbation
Association: gene-small molecule associations by differential expression of gene following small molecule perturbation
Measurement: gene expression by microarray

Increased expression (100):
- ADGRA2 (adhesion G protein-coupled receptor A2)
- ADGRG2 (adhesion G protein-coupled receptor G2)
- AP2B1 (adaptor related protein complex 2 subunit beta 1)
- ATAD5 (ATPase family AAA domain containing 5)
- BCL3 (BCL3 transcription coactivator)
- CACFD1 (calcium channel flower domain containing 1)
- CCDC81 (coiled-coil domain containing 81)
- CCR2 (C-C motif chemokine receptor 2)
- CFAP69 (cilia and flagella associated protein 69)
- CHRNA2 (cholinergic receptor nicotinic alpha 2 subunit)
- CNN1 (calponin 1)
- COL1A1 (collagen type I alpha 1 chain)
- CRYBG2 (crystallin beta-gamma domain containing 2)
- CSF1 (colony stimulating factor 1)
- CSRP2 (cysteine and glycine rich protein 2)
- CTNND2 (catenin delta 2)
- CYP2C9 (cytochrome P450 family 2 subfamily C member 9)
- EFS (embryonal Fyn-associated substrate)
- ESR1 (estrogen receptor 1)
- FGB (fibrinogen beta chain)
- FGF6 (fibroblast growth factor 6)
- FGFR2 (fibroblast growth factor receptor 2)
- FLJ21369
- FXR2 (FMR1 autosomal homolog 2)
- GAS2 (growth arrest specific 2)
- GFER (growth factor, augmenter of liver regeneration)
- GH1 (growth hormone 1)
- GIMAP5 (GTPase, IMAP family member 5)
- GPR32 (G protein-coupled receptor 32)
- GPX7 (glutathione peroxidase 7)
- HOXC8 (homeobox C8)
- HPX (hemopexin)
- IFIT1 (interferon induced protein with tetratricopeptide repeats 1)
- IGLL3P (immunoglobulin lambda like polypeptide 3, pseudogene)
- IL11 (interleukin 11)
- IRAK3 (interleukin 1 receptor associated kinase 3)
- ITGAL (integrin subunit alpha L)
- KCNJ1 (potassium inwardly rectifying channel subfamily J member 1)
- KCNJ14 (potassium inwardly rectifying channel subfamily J member 14)
- KLRB1 (killer cell lectin like receptor B1)
- LAMB4 (laminin subunit beta 4)
- LIME1 (Lck interacting transmembrane adaptor 1)
- LOC79999
- LSM4 (LSM4 homolog, U6 small nuclear RNA and mRNA degradation associated)
- LYL1 (LYL1 basic helix-loop-helix family member)
- MAF (MAF bZIP transcription factor)
- MAP1A (microtubule associated protein 1A)
- MAPRE3 (microtubule associated protein RP/EB family member 3)
- MCOLN1 (mucolipin TRP cation channel 1)
- MGAT2 (alpha-1,6-mannosyl-glycoprotein 2-beta-N-acetylglucosaminyltransferase)
- MOCS1 (molybdenum cofactor synthesis 1)
- MTHFR (methylenetetrahydrofolate reductase)
- MTSS2 (MTSS I-BAR domain containing 2)
- NFKB2 (nuclear factor kappa B subunit 2)
- NR2F1 (nuclear receptor subfamily 2 group F member 1)
- OGFR (opioid growth factor receptor)
- OPRPN (opiorphin prepropeptide)
- PAFAH2 (platelet activating factor acetylhydrolase 2)
- PCDH11Y (protocadherin 11 Y-linked)
- PCDH17 (protocadherin 17)
- PCDHGA3 (protocadherin gamma subfamily A, 3)
- PDLIM3 (PDZ and LIM domain 3)
- PER1 (period circadian regulator 1)
- PHLDB1 (pleckstrin homology like domain family B member 1)
- PHTF2 (putative homeodomain transcription factor 2)
- PMFBP1 (polyamine modulated factor 1 binding protein 1)
- PRB3 (proline rich protein BstNI subfamily 3)
- PRDM12 (PR/SET domain 12)
- PSMB1 (proteasome 20S subunit beta 1)
- PTGIS (prostaglandin I2 synthase)
- PURG (purine rich element binding protein G)
- RGL1 (ral guanine nucleotide dissociation stimulator like 1)
- RNASE2 (ribonuclease A family member 2)
- RPL35A (ribosomal protein L35a)
- SCNN1A (sodium channel epithelial 1 subunit alpha)
- SEC24D (SEC24 homolog D, COPII component)
- SLC25A21 (solute carrier family 25 member 21)
- SOCS3 (suppressor of cytokine signaling 3)
- SOS2 (SOS Ras/Rho guanine nucleotide exchange factor 2)
- ST8SIA3 (ST8 alpha-N-acetyl-neuraminide alpha-2,8-sialyltransferase 3)
- SVEP1 (sushi, von Willebrand factor type A, EGF and pentraxin domain containing 1)
- SYMPK (symplekin scaffold protein)
- SYT11 (synaptotagmin 11)
- TAPBPL (TAP binding protein like)
- TBX5 (T-box transcription factor 5)
- TBX6 (T-box transcription factor 6)
- TEF (TEF transcription factor, PAR bZIP family member)
- TFR2 (transferrin receptor 2)
- TK2 (thymidine kinase 2)
- TMEM176A (transmembrane protein 176A)
- TMPRSS15 (transmembrane serine protease 15)
- TNFRSF9 (TNF receptor superfamily member 9)
- TNFSF10 (TNF superfamily member 10)
- TNXB (tenascin XB)
- TP53I11 (tumor protein p53 inducible protein 11)
- TRMT9B (tRNA methyltransferase 9B (putative))
- VEGFA (vascular endothelial growth factor A)
- VPS37A (VPS37A subunit of ESCRT-I)
- ZCCHC24 (zinc finger CCHC-type containing 24)
- ZNF528 (zinc finger protein 528)

Decreased expression (99):
AP3M2, GATC, RIPK1, GALT, FZD4, PLCG2, MSMB, SLC38A12, PLEKHB1, MOCS3, RAPGEFL1, PPP4R3B, WDR19, WDR4, DCAF16, MYC, PCOLCE2, PRR3, XYLT2, LIN7A, TRAPPC13, ZSCAN5A, ZNF74, GINS4, GAMT,
ASTE1, SIRAL2, FKBP14, KCNK15, UBE2W, EGR3, MPPED2, URB2, PMM1, ZNF239, CXCL12, SLC68A1, DHX35, MACROH2A2, SUZ12P1, COA7, NIP7, C10orf88, AEN, HSPB8, STC2, RAB11FIP5, TRIM16, TPST1, PRICKLE3,
CPAP, FHL2, CWC25, ZNF408, SMG1, CLCN5, MAGEF1, CYP26A1, ACSF2, SOX3, RBBP8, CENPQ, SPAG1, MRPL44, PDIA3, MRM1, GMEB1, UGCG, BICRA, ST3GAL1, APBB3, PGCKA1, SNHG3, HIRA, FILIP1L,
RCOR3, CDC42EP2, EML4, ZNF721, FOXC1, GABPA, SLC16A6, USP18, TWNK, RASGRP1, ZFP30, ZNF787, ORC2, CCND1, OPN3, NME6, SLC6A14, ENTPD7, NPY1R, ERN2, IER3, RPH3AL, RCL1, MYBL1
